CRCGN009_HEPG2_24H:K07
Homo sapiens, Harmonizome dataset Carcinogenome Chemical Perturbation Carcinogenicity Signatures

vorinostat 20.01 um perturbation at 24 h in HEPG2 (Carcinogenome)

Set type: small molecule perturbation
Association: gene-small molecule perturbation associations by differential expression of gene following small molecule perturbation
Measurement: gene expression by L1000 assay

Increased expression (1000):
LGMN, TAC4, TBC1D10C, PLA2G15, MCOLN1, DNM1, STX1A, ALDOC, SKIC2, ZDHHC6, CORO1A, ST3GAL5, FOXO4, ZFP36, PTPN1, H2BC12, CCND3, H2BC21, PIK3R4, CGRRF1, ABCF3, ALAS1, GNAI2, LSR, DNAJB2,
TIMP2, STIMATE, CARMIL1, STXBP1, ARFIP2, DFFA, SMARCD2, CDPF1, INPP4B, LRPAP1, RPS6KA1, EGR1, FCHO1, TMCO1, CEBPZ, POLD4, NIT1, ATG2A, PPARD, ADRB2, MKNK1, GET1, MALT1, HSPA1A, RAB11FIP1,
AMDHD2, NR1H2, MNAT1, RMC1, SLC25A4, TCEA2, DNAJB1, CAB39, H1-2, IQGAP1, TMEM50A, TERF2IP, RPS6KB2, CDC45, HAT1, CBR1, SPSB3, BCL7B, STAT1, PLCH2, STUB1, GCDH, GPN3, POLG2, RND1,
APBB1, SETD3, CCDC28A, DHDDS, UBE3C, COG2, PDE6D, RBKS, CASP9, RBBP5, SPEG, PBXIP1, ID2, STAT3, TRAPPC6A, BNIP3L, DYRK3, TBC1D15, ATP6V1D, MICA, CNPY4, USP20, PHF1, ATP6V1E1, PAF1,
SNAP29, NUCB2, RECQL4, ACTR6, SQSTM1, CALM3, WDR47, SDK2, MAGEB2, MAP3K3, BBS4, TNFSF9, HLA-DMA, SDF2, PICK1, CDK7, ZBTB48, IQCC, YJU2B, PCMT1, H2BC4, IKZF1, CIAO3, TIPARP, SIN3B,
UNC93B1, RHOT2, GTF2A2, GAS6, ZMYM1, PPP1R13B, DNMT3A, SYNE2, GOLGA7, ZNF646, WFS1, SNIP1, DYNC2I1, CCDC71, MICB, OTUD3, HPS5, DUSP6, ENPP4, ZDHHC11B, AARS1, DCUN1D4, KLHL26, SLC46A3, CLEC16A,
HINFP, H2AC6, SCYL3, HSPA1B, FKBPL, NFS1, ZFTRAF1, HMG20B, SLC8B1, SENP2, ARHGAP8, DZANK1, ARID5A, VAMP7, CSRNP2, NECAP2, FBXO2, SLC25A44, RAB4A, LZTR1, CYP11B2, WDR44, LIG4, GNA11, ASB6,
APBB3, DNAJB4, DHX29, IGFBP3, TTLL3, RPL39L, L2HGDH, PLPPR2, TLE6, SUPT5H, CYTH1, TCF15, RNF167, LDB2, FAM174B, PLK3, H2BC9, GSTP1, PIK3R3, DOK7, FASTKD5, ACBD4, GRWD1, PXMP4, RFNG,
TNFSF12, H2BC5, SAP25, TUBA4A, LIN37, P4HTM, DHX16, PEX3, MMUT, FTSJ3, CALHM2, CYCS, TOP6BL, ESS2, MADD, RSU1, MSH5, ATP6V0B, TEAD3, MTMR6, CAP1, TNRC6B, SEMA6C, CHUK, NPC1,
KLHL7, GNL1, LCN2, TSPYL2, TOMM40, RNF40, GOLGB1, PAFAH1B3, POLR1A, TPPP, NFKBIL1, TSPYL5, CLPX, ANO10, ELL, TP53BP1, PRKAG2, NUP133, H2AC19, ARAP1, RCE1, ELAVL3, INTS11, SIGIRR, SEC22A,
GET3, HECTD3, ZNF696, CYP2A13, TRAFD1, CELF3, PARD6A, LAIR1, SMIM44, TMEM59L, GABARAPL2, ARHGEF18, ZNF500, SCPEP1, ITGA7, ERCC6, BBS7, SRP54, DTX2, NCOA3, ZFC3H1, ZNF205, NRBF2, CCDC92, FUCA1,
CIC, SAR1B, RINT1, RUBCN, PIM2, RSF1, VPS33B, PAFAH1B2, ERCC2, ADGRD2, HPCAL4, NTRK1, ULBP2, CYP21A2, RTN2, PPFIA3, HDAC3, ARVCF, PRUNE1, AHDC1, UNC13A, CSPP1, ABHD4, CCL3L3, CENPI,
MYO9A, ROM1, LSM1, TMEM40, PI4K2A, UEVLD, MAPK8IP3, ORMDL2, H1-10, CD53, PALS2, RASGRP2, SNAPC2, ZCCHC14, PRKD2, PLCB3, GPR137B, MPHOSPH8, DSE, SYF2, TUFT1, WRAP73, CALCOCO1, NAB2, NOSIP,
MACO1, GNAI3, KIF5C, CDK5RAP1, JADE2, HCFC2, SLC12A9, TEFM, ATP10D, PRPF18, NPHP4, ATP6V0C, GPAA1, LILRB5, MLF1, CACNA1B, ATP6V1B1, RING1, GFOD1, KCTD17, RASA4, ICAM5, OPTN, FGD6, OPLAH,
CALCOCO2, CLBA1, RAB29, EZR, ARHGAP29, MAGEA4, HPSE, HDAC5, BBS10, SBNO1, TSC22D4, TM7SF2, NOC4L, AP5Z1, LDHC, APH1B, ADGRL1, CD81, IFT88, GNB5, SH3BP5, NPL, CALM1, ZNF34, AP1B1,
BBC3, MAPRE3, SLC9A5, ARHGAP4, LAMC3, OCEL1, PPP1R16B, CYTH3, NOC2L, BORCS6, UBTD1, IP6K1, TESK2, H2AC7, DMAP1, ATP6V1C1, WDR37, SLC75A1, BAMBI, CXCL2, SIRT2, PAOX, PDCD1, EPN2, CORO7-PAM16,
ZNF574, CCNF, COLQ, PPP1R10, ZNF212, MKLN1, UNC45A, AAMDC, STX7, ZNG1A, DRC9, ATP6V0D1, FPGS, ATAD3A, TBX4, ODR4, CLCN6, CENPT, TREM2, ATG4B, NUDT9, CTDP1, GPR162, CHMP1A, RNMT,
IDUA, NLRP2B, HDAC7, CCDC57, DNAAF8, SETD1A, VAMP4, UPF2, EMD, REX1BD, HAO2, LRCH4, SDHB, ARL3, KANK3, TRAF6, HS3ST2, LSG1, ACAD10, H2BC11, YPEL5, UBE2W, NPHS1, USP8, P2RX1,
DNAJC8, RER1, BPGM, IZUMO4, CPT2, HUNK, AXIN1, MAPK8IP2, MRS2, TRIM62, DMPK, WDR19, EBNA1BP2, RRAGC, HLA-E, MACF1, MUC3B, DRC11, CEP76, PLA2G7, CPM, SMPD1, CMTR1, KDM5A, C6orf89,
CLPTM1, FAM110D, TRIM11, CEBPE, TRAPPC14, CLCN7, RNF13, LGSN, PER1, NME7, HSD17B14, AKR7A2, GNG7, METTL2A, WIPI2, PANK4, IER2, PKD1, H2AB2, FBXL12, ARHGAP25, ALX3, CHERP, ANAPC2, INTS5,
KCTD13, CRYM, SPTBN4, FAM117A, RGN, ADRA2B, SHARPIN, ROGDI, ADIPOR1, SGMS1, PPY, KIF2C, IGSF6, DNM2, CLCN1, TEX2, SH2B1, STK38, ACTR5, NDUFV1, TRAIP, DAAM2, CBX7, LRP10, CITED2,
PLEKHO2, KCTD5, MRNIP, WASHC5, INPP5K, SAFB2, NPR1, LIAS, TXNL4B, CDK9, BBOX1, CYB561, MLLT11, GAB2, KLHL36, APPBP2, MVD, TNFRSF13B, ATP6V0A1, CYP26B1, TNS1, MTMR14, DKKL1, PIGQ, TAF1C,
H2AC11, SMARCD3, KL, NOTCH1, NPRL2, KIF16B, PIP5K1C, CYP17A1, SLC17A7, AMN, COG7, TUSC2, SH3D19, ARHGAP33, TBXA2R, CHCHD7, GNB1L, PLPP6, CDC40, PAIP2B, LMBR1L, INSR, MRPS10, TRMT1L, DVL2,
DDX49, MARK4, TTBK2, TNFSF10, NOX5, SH3BP1, VAV1, PRKCD, CRIPT, PITX3, RASA4B, PARP6, DDX43, STXBP2, TBPL1, BPHL, ZKSCAN5, RBM6, TBX19, THRA, BAD, IL17RA, ANKRD12, IRF3, FABP2,
MORN1, EVX1, MYLIP, KIF17, THEMIS2, SAXO6, PDE1B, TRMT2A, ATG12, TMEM63A, CDK11A, ZNRD2, THAP1, OLFML1, ALKBH1, DOC2A, TECR, HERPUD1, CYB5R5, DCAF15, SPI1, PPIP5K1, GRN, JPH2, NAT8,
ATP6V1H, RECK, CMKLR1, REL, FAM50B, PLD3, STAT2, PNKP, RPS6KB1, MAPK3, WDR76, CDKN2D, FOLR3, GIPC1, IDI1, CNNM4, E2F2, RUSC2, PLD2, AAMP, ECD, CCL4, HAND2, CLSTN1, GJC2,
ANKZF1, KIAA0319, FBXO46, CYTH4, TNFRSF25, MAP2K1, ZDHHC13, SLC38A12, ARL4C, CAV2, LDAF1, SAP130, LRRC14, CWC25, SSR3, AKAP8L, CATSPER2, ST6GALNAC5, DCAF6, VPS11, TYW2, CCDC69, ACOT7, PRRC2A, GRINA,
RIDA, KLHDC4, KIFBP, SBDS, AIRIM, CENPQ, CRY2, WHR1, PRR13, OAT, KIF3A, USP19, PRPF3, CACTIN, CREG1, SPAG8, TJP3, CYB5R1, FXR2, TBC1D31, ABCC5, ARMCX2, CLSTN3, ECHDC3, SGSM3,
DPF1, BRF2, CYBC1, GATA3, INSIG1, FKBP6, H2BC17, ACAD8, SLC52A2, MAP7, FRS2, CEP57, ZMIZ2, MUTYH, CD82, PSORS1C1, SDHA, PLCL1, HSF4, LOC112694756, ZBTB22, CATSPERB, MAPK9, PSMD9, ZSWIM8,
DSTN, UBN1, VRTN, RAB11FIP5, ABCB8, TOP3B, FABP3, CEP15, SIRPA, BAIAP3, KLF7, TRAPPC3, BCCIP, TCAP, OSTM1, LILRB4, DPH2, PPP2R5B, TRIM38, MTCH1, SH2D3A, SERPINB9, MTERF3, ZNF226, WDR62,
YIPF4, OAZ2, DIXDC1, SHC1, SMTN, CD9, CCN5, CFB, KRT7, UBL5, USP36, PFKM, HMCES, AGER, CTR9, RIC8A, BLVRB, IFT38, GSTT2B, MAST3, CCHCR1, GPATCH1, PEPD, DUSP4, CHST8,
TMUB2, CAND2, MEAK7, GAL3ST4, RABGEF1, KCTD2, TRIM23, THAP7, GDI1, ARMCX4, SFTPB, FFAR3, UBE2L6, BICRA, MYT1, PREPL, MAN2B1, DNA2, GDAP2, NOL3, INTS3, SIGLEC1, SIPA1, ZNF324, KLK5,
GBA1, CTBP2, NDNF, DPY19L4, ABHD6, YIPF1, GINS4, RNF5, ZNF224, MAGEA9B, PLSCR1, PSMD13, NEU2, H2AC25, HIBCH, CDK20, BCAS4, TUBB4A, MMP24OS, DOHH, RTF2, SEC31B, SZT2, NTSR1, PTP4A3,
PSMD2, ZNF609, DMXL1, LSM14B, RPAP3, LOC127933115, DHX40, SLC10A3, GIT1, SLC25A16, CNTN1, HABP4, ARPIN-AP3S2, CUL2, ING1, PIAS1, LRRC42, FUT7, KLHL24, GMCL1, DDX27, TNFSF12-TNFSF13, FAM107A, CCS, SERPINE1,
TRIP6, FLT3LG, BBS1, MYL10, CDH15, TRNAU1AP, OGFOD2, FURIN, NCAPD2, SCRN3, NPIPB6, RAB21, SERTAD3, SOD2, STEEP1, CFAP45, MED15, CSNK1G1, CCDC9, CCNA1, PRR14, YIPF2, TPD52L1, ZNF281, TPP2,
ABCB9, CREM, DUX4, NFIL3, C2CD3, FBXL18, EFCAB6, GSDMB, IL22, CABYR, TPST2, PPP2R5A, TDRKH, RTEL1, SEC24C, GMPR, LZTS3, HYI, GNS, SCNN1D, TARS2, CCDC25, POLM, IFT54, TPMT,
COL21A1, IKZF4, PDE4B, BNIP2, METTL25B, PMM1, ZNF557, ATOSB, TRIT1, CTF1, NDUFAF7, TNFSF14, CATSPERH, INPP5J, AKTIP, FOXC1, KIAA1614, TSNAX, CDK2AP2, SLC6A15, CSF3, TUT1, TRPC4, TTC33, RPS6KA2,
FOXO3, BAZ2A, RPP38, UFD1, CMC2, TBC1D17, EXOSC4, ZNF184, NXPH4, CEP131, SNX16, PI4KA, ETV6, ZNF14, KIN, SLC2A5, PLA2R1, SPATA7, TWIST1, DDX23, GNB2, PIK3CG, FBLN2, CYP46A1, DAPK3,
ABCA7, SRRM5, GBX1, SLC2A11, ANKS1A, SIRT4, SYT12, IRF7, LDHB, FAM168A, NMT2, MBOAT7, BLTP2, ZNF362, VPS35, EGLN2, GGA1, BLCAP, H4C15, PWWP3A, HABP2, IFT27, LTA, GPHRA, RARA,
SERPINB7, THSD1, CORO1B, PIBF1, PMP22, FBRS, IL10RB, FBXL15, ATG2B, DAZL, RUNDC3A, NT5DC3, SAA2, TRAPPC4, GNA12, ORC4, TTLL7, CTIF, FAM131A, VAMP2, CASP3, FZD7, CHRDL1, PSPC1, ACP5

Decreased expression (651):
HMGA2, DHRS7, ETFB, KEAP1, ST6GALNAC2, PGM1, SLC5A6, CRYZ, PCBD1, CD320, TCERG1, CCDC86, ADI1, RPIA, PCCB, CDKN1B, CNDP2, PLOD3, TIMM9, DERA, SLC35F2, PSMG1, POLE2, FHL2, STAP2,
DCTD, ISOC1, RRAGA, DSG2, LSM6, DECR1, TLCD3A, B4GAT1, FOSL1, CCNA2, PLEKHJ1, NFKBIA, PCK2, MYC, TM9SF3, SLC7A5, TRIB3, SUV39H1, CDK4, NNT, TCTN1, CASP7, FBXO7, GTPBP8, SLC25A13,
PPP2R3C, CCNB2, MRPS16, CDK1, PLK1, ZNF274, LPGAT1, LRRC41, UGDH, UBE2C, TNFRSF21, SPAG7, TLE1, SCCPDH, SPAG4, TSPAN4, GNAS, ANP32B, GDF15, ECH1, ENOPH1, BDH1, ASGR2, OXA1L, PYCR1,
PSMB10, IGF2BP2, TPM1, MICALL1, TMEM109, PACSIN3, ASPSCR1, MAPK13, RBM15B, TOP2A, PGAM4, FAT1, ERBB3, ANXA7, TIMCC, PYGL, PHF2, SYPL1, INPP1, PROS1, NUP85, FXN, SMAD3, TMEM97, TCEAL4,
RAP1GAP, AHSG, POLR2I, SENP6, TEAD4, CDK6, VDAC1, FOXM1, FAIM, NRIP1, HEBP1, SOAT2, KANK1, BIRC2, ITIH2, ATIC, MGST2, NETO2, PSMA3, ZBED1, APOH, CTSL, USP22, GLOD4, ALDH18A1,
APOA2, NR2F6, PPARG, S100A13, ROBO1, ITGB5, IGFBP1, PUF60, MRPL12, MPDU1, LOC124907782, ASAP2, SLC2A1, PON2, TGFBR2, NFE2L2, FIS1, HEATR1, GNPDA1, MAPK1IP1L, HNRNPA3, RRP12, IFRD2, SPTAN1, ACOT2,
UBE2E3, SEC23A, AURKA, GBE1, LMNB1, PTPN3, RCN1, NUP88, IDE, SHMT2, TXNDC5, RAD23B, HDAC2, EPB41L4B, FGFR4, CRELD2, GLRX, DEAF1, CKAP4, MARCKSL1, ERBB2, HADH, HSPD1, APOB, ANKRD10,
IBTK, HMGB2, RAB11FIP2, ADORA2B, CCT5, IARS1, TATDN2, TNIP1, LGR5, CRTAP, AURKB, MTA1, IARS2, A1CF, CNIH1, MAPK6, EPS8L3, CEBPA, C5, SACM1L, VGLL4, GNG5, FABP5, SCRN1, GAR1,
RABEPK, NSMAF, ATXN10, GPHN, SREK1, SSRP1, STAMBP, NME1, CPSF6, MRPL23, SCAF8, GNG4, NFKB1, F5, GALE, MRPL19, SERPIND1, AIMP2, ZWINT, MZT2B, FOXA2, TPGS2, LSM7, AMBP, KIF11,
HNRNPA2B1, HGSNAT, MRPS2, MRPS7, DCK, MAP3K4, TSPAN6, ASGR1, IL4R, ACOD1, PFAS, CDH19, RNF128, HSD17B11, TXNRD1, ITPRID2, SLC20A1, THOC7, LRRC61, MRPL15, EXOSC8, PSAT1, CPNE2, TOR1A, NME2,
CASC3, PSMC3, SPINK5, RAN, SRMS, CTPS2, PTMA, ANKRD44, ACTR3, NDUFS3, RELN, DCPS, VIL1, LOC100652777, CA9, ORM2, UFC1, GSTO1, DHX32, TIMM13, COA3, WSB2, CTSE, XPOT, RPL36AL,
LYZ, SLC7A11, TPX2, CCNB1, GGH, SPRY2, ATF5, HMGB1, KIF4A, CHAD, PCNA, SERPINA7, ABCE1, SSUH2, MZT2A, SERPINC1, CMPK1, TTC19, POLR3D, SMIM10L1, SPIN2B, SPRY4, SORBS3, MRPL3, NUP54,
CCND1, PPIC, MRPL58, CDK2AP1, ECPAS, MEX3C, KRCC1, CHD1L, GPX2, GAS2, KCTD15, WEE1, ACSL5, SDC2, NDUFB2, URB2, ANXA6, CPB2, S100B, ARID4B, HMGN2, MBNL1, CTCF, RBMX, RBX1,
TTR, SERPINH1, NEK3, MRPS27, FAM216A, CARS2, TTLL12, CCT7, TFDP1, CSK, SUCLG2, RRS1, UBA2, DUSP3, NT5DC2, COL18A1, TIMELESS, IGF2, LARS2, PSMA1, LAMC1, ANAPC1, TF, DUT, ENOSF1,
MAP4K4, G6PC3, MAD2L1, CAPRIN2, SLC35D2, PSMA4, SNRPA, VRK2, NCSTN, NID2, CHURC1-FNTB, ZNF586, UBE2E1, ATP5F1A, KRT13, VAV3, APIP, PAICS, ADM, BAZ1A, HINT1, AGMAT, TP53, LYRM1, SRSF3,
AP1S2, LAMB1, NACA, TAF9, TMEM258, EHBP1, PPIP5K2, SPATA20, PNO1, ALDH5A1, REPIN1, ELOVL6, RPH3AL, EXOC5, FABP1, BNIP3, HNRNPM, TP53I3, KCMF1, MTARC1, PGLS, DEK, ARHGAP1, ADSL, PTTG1,
HSPB1, SMAGP, PPM1H, NIT2, IRAK1, NUP62, IPO5, NDUFB4, SINHCAF, ID1, PPP1R8, SEPTIN8, KRT20, PPRC1, APOA1, FXYD3, GPC3, RAI14, GPA33, SLC2A10, SLC7A1, NCOR1, WDR77, TXNL1, BCAS1,
ROCK2, KCNK12, MXRA5, TMEM123, MRPS30, AVEN, SSBP1, DENND5A, TBCA, COL9A3, SERPINF1, GTPBP6, C1QBP, HOXB9, ASCC3, RWDD2B, WDR12, UGGT1, HOXA5, PRCP, CUL1, ATP7B, LANCL2, KIF15, HNRNPR,
RPS6KA3, TRAF1, USP13, HNRNPAB, TSEN2, MELK, ATRAID, SERPINA1, HTR1F, UBQLN2, ZMYND11, MBL2, CCT6A, TNPO1, TOMM34, CHFR, CNPY2, CAMK2N1, EML4, SEPTIN9, USP3, HNRNPD, MRPL35, REEP5, FOXE1,
FERMT1, COX10, FST, SRP9, C2CD2, CASD1, POLR3E, CTDNEP1, PTPN12, UFM1, SALL1, CITED1, ITGAE, ABL1, USP7, POMK, SRSF7, PHF10, ALG5, MBNL3, PFDN2, GDI2, GTF2IRD1, SLC17A6, SORD,
ACOT9, PMF1-BGLAP, PLP1, OGFOD3, IFNGR2, UGT8, PIGP, RXRG, DPP3, FCN1, CNBP, ZIC1, CPSF7, TOP2B, ENTPD5, SUMO4, CHPT1, NID1, AIMP1, URM1, ACOX1, ANK3, PLIN2, SIAH2, DYNLL1,
PATZ1, RTRAF, PDLIM1, XPNPEP1, NIPAL2, ARPC3, LRRC8D, ONECUT2, BLVRA, BMP4, GFPT1, PARVB, MANEA, TXNDC9, PEG3, CHEK1, PLPPR1, S100P, PSMA6, UGT2B17, PFKL, YTHDF2, PIGZ, ZMIZ1, APOC3,
MORC4, FKBP10, TYMS, SNX17, UCK2, PROSER1, SPTLC1, FAM169A, CST3, CAAP1, TNS3, MLH1, UQCR10, MEPE, ADAM23, PXMP2, COX7A2, ANK1, CXADR, SV2C, LRP12, S100A1, MINDY1, PARP4, CDK5R1,
SMYD2, PHOSPHO2-KLHL23, PUS1, COMMD10, WDR82, MSH6, DNAJC2, HHIPL2, DEGS1, PUM3, ADNP, VOPP1, STOML2, YTHDF3, THOC1, LAD1, A2M, PIR, CAPNS1, PPP2R5E, WASHC3, POGK, XPO7, TIMM8B, PHGDH,
PHACTR2, CCDC177, DTD1, RPS27L, SLC25A15, VTN, SLC11A2, NSD2, ZZZ3, FOXRED2, DAZAP1, LOC102724594, EEF2KMT, UTP20, EIF5, NAP1L1, CCL15, LARP1, PPP2R1A, IHH, SMARCE1, APOBEC3A_B, PECR, LSM3, PAX8,
SIGMAR1, MTR, ITPKA, QPRT, SLC25A6, MS4A12, PCBP1, EIF4ENIF1, CTPS1, ALDH3A1, MADCAM1, TRAF3, HSPG2, CTNNA3, TM4SF5, CAPN15, RIT2, MCRS1, MTHFD1, MYD88, EPRS1, CD99, CADM1, F8A2, AGPAT5,
EBF2
